# Famciclovir-112 mg/kg in Saline-Rat-Spleen-3d

Organism: Rattus norvegicus
Source: Enrichr library DrugMatrix
Set type: genes differentially expressed in rat or human cells and tissues after a compound
Resource: https://ntp.niehs.nih.gov/drugmatrix/

Up-regulated or higher (341):
Ctss, Cybc1, Aldh16a1, Lrp1, Lrba, Smad5, Anapc2, Hrk, Padi3, Eif2s1, Zfp414, Txnip, Bri3, Plcg2, Arfgef1, Rapsn, Clu, Prpf3, Srp68, Rgr, Pitpnm1, Pgap6, Lamtor1, Hfe, Cabin1,
Manbal, Arhgap45, Lck, Ythdf3, Hcfc1r1, Pik3cd, Htra1, Cc2d1b, Klf4, Tnip1, Rpl6, Npm1, Prf1, S100b, Tns1, Cox5a, Jkamp, Usp3, Pkib, Lat, Nherf1, Fermt3, Chkb, Cops4, Ucp2,
Tmem223, Rpl21, Cavin3, Kmt2b, Cops9, Npc2, Ccl5, Fth1, Deaf1, Arhgef18, Polr1h, Nptxr, Vps29, Degs1, Erp29, Stmp1, Psmd3, Rai14, Vcam1, Ctbp1, Rpl39, Nup88, Gstp1, Atp13a1, Eif3g,
Adora1, LOC685020, Gga3, Yipf5, Ncoa3, Isyna1, Orm1, Mfge8, Thoc5, Fbxw11, Fgl2, Il2rb, Psme1, Exoc3l4, Psmb9, Rps11, Nedd4, Slc7a7, Git2, Dock8, Khk, Csrp1, Lyar, Plec, Crebbp,
Cd320, Kcna2, Lyz2, Pklr, Plac8, Tnf, Rhoc, Spcs3, Srsf11, Ddx27, Pld2, Dnase1l3, Rps20, Serping1, Lamp1, Gnb1, Banf1, Hnrnpm, Chd4, Hipk1, Serpini2, Ppp1r18, Zranb3, Bsg, Stat2,
Psmc4, Hspa8, Rasa3, Cndp1, Ptp4a3, Foxn3, Ncoa1, Angel2, Irf5, Ccni, Arhgap27, Cnp, Cd40, Fcgr3a, Slk, Dus1l, Tarbp2, Sft2d1, Acp5, Dennd4b, Hmox1, Prex1, Thpol1, Cyb561a3, Nap1l4,
Pnrc2, Mgat3, Kansl2, Shisa5, Shmt2, Arhgdib, Ibsp, Map4k3, Rexo2, Capn15, Irf7, Ubr4, Gss, Akt2, Dohh, Bms1, Septin1, Prcc, Ripk1, Arap1, Furin, Vps51, Ptpn18, Dhrs1, Unc93b1,
Rps19, Inpp5b, Rrp7a, Adprs, Pycard, Prr14l, Unc45a, Map3k12, Ppp4r3a, Tbc1d2b, Flna, Snx2, RGD1561181, Scn4a, Zfp36l2, Bloc1s2, Cog2, Adgre5, Fmnl1, Prelid1, Id3, Ghdc, Irf9, Faap24, Numa1,
Smco4, Etnk1, Dapk1, Spon2, Myh9, Bacc1, LOC120101643, Copa, Dpf1, Entrep3, Rarres2, C1qb, Rpl12, Pold4, Usp38, Sars1, Spic, Taldo1, Marcksl1, Pttg1ip, Lcp1, Rab4b, Lage3, Il2rg, Mrpl32,
Timm13, Pan3, Prpsap2, Rhog, Ctdsp1, Selenop, Apoa1, LOC366772, Papss1, Ppp1cc, Pabir1, Fcna, Myo1g, Tln1, Coa4, Tmem176a, Mrps5, Ccng1, LOC641523, Syk, Cd37, Gldc, Lgals3bp, Slpi, Cotl1,
Stx1b, S100a4, Psmd11, Ptpro, Atp1a3, Asxl1, Tyrobp, Impact, LOC100910973, Map2k5, Pgghg, Septin2, Zfp868, Tsc22d1, Tmem141, Psmb7, Glmp, Pbx2, Sp140, Ubqln4, Dpp7, Akr1a1, Lsp1, Tpm2, Prkd3,
Clic2, Katnbl1, Atg16l1, Copb2, Rnf114, Wipf1, Hal, Sdf2l1, Mcm4, Btf3, Jagn1, Crtc2, RT1-Da, Ncln, Cmtm7, Itgb2, Ppp1ca, Acta2, Pxmp4, Ets1, C1qc, Notch2, Helz2, Bin1, Trnt1,
Mbd3, Med15, Pilrb2l2, Cln6, Limd2, Psmb10, Nlgn2, Rassf5, Iqgap3, Slc6a18, Puf60, Slc25a36, Pkd2, Irf1, Srsf5, Gsta2, Iah1, Serpina3m, Gda, Anapc5, Farsb, Kmt5c, Rpl10, Slc45a3, Asic3,
Tpm4, Hnrnpa1, Psmb3, Usp2, Fcf1, Pip5k1c, Dusp2, Alpk3, Ptpn7, Adora3, Ldha, Ppan, Rsad2, Chd3, Slc7a12, Mast3

Down-regulated or lower (259):
Rps17 Urod Arl8b Dhrs11 Smap2 Cdkn2c Eef1b2 Ptpn6 Spop Hif1a Clec4a3 Ccz1 Cul3 Ptpn11 Gmfg Xpo7 Bckdhb Ybx3 Dhx38 Cxxc5 Son Tmed7 Ifngr1 Zfand6 Ciao2b
Ccl6 Tuba1b Use1 Nop53 Atp2b1 Trim27 Cltc Arf4 Ddx6 Bnip3l Adsl Tmem50a Cfl1 Cnot10 Slc30a9 Mgp Tmod1 Pgk1 Atp5f1c Mrpl21 Cd53 Rbm3 Rpl23 Rpp14 Ubl3
Nxt1 Tubb4b Lypla2 Rnaset2 Popdc2 Mki67 Tacc3 Akap17a Dync1i2 Rbbp6 Ece1 Rcor1 Qki Eif5 Sparc Stt3b Ube2b Snrnp27 Ddx24 Phb2 Mta2 Ankrd13c Zdhhc20 Memo1 Hmgb1
Vdac3 Dusp7 Cdc42 Calm2 Psmc2 Tcf4 Top1 Ypel4 Brk1 Nap1l1 Hmgn1 Krcc1 Pon2 Tmed9 Hk1 Rpl13a Trappc2 Uhrf2 Trappc13 Rpl35a Lyl1 Psme4 Itpa Tcp1 Ndufv2
Haus4 Ap2m1 Rbbp7 RGD1563521 Atp6ap2 Id2 Atp5mf Kel Jmjd1c Stk10 Alas2 Gabarap Galnt2 Atp5f1a Rnase4 Syvn1 Selenof Arl6ip5 Usp33 Clcn1 Sf3b2 Cdk1 Tagln2 Tacr1 Sub1
Usp14 Snrpb Mmp14 Rps5 Ppp3ca Mpp1 Ypel3 Hmga2 Cic Stmn1 Cr1l Zfp638 C1qa Ikzf5 Rpl32 Dnajc9 Atp6v0b Tcp11l2 Fundc1 Gpcpd1 Nrep Cxcl12 Rrm1 Psma2 Glul
RGD1564906 Tmcc2 Kmt2c Serp1 Rpsa Usp7 Cdca4 Bpgm Ran Ctsf Clta Thada Nme2 Cdc50a Jchain Selenow Sypl1 Emb Sod1 Rilpl2 Mknk1 Atp5mc3 Wdr1 Snrpel1 Calm3
Slc40a1 Ssr2 Ca2 Pts Racgap1 Rps10 Sptbn1 Bcas2 Tsc22d4 Rbm10 Selenoh Ube2j2 Zfp36l1 Fyttd1 Uqcrh Ctla2a Arrb2 Nfe2 Hdip1 Rbm39 Rps7-ps20 Papola Tspan3 Rbis Ccnt2
Bzw2 Abcb10 Hspe1 Secisbp2l Dyrk2 Pcbp1 Arl2bp Mthfd2 Rnf130 RT1-DMb Ppp2cb Uba2 Vim Eif5b-ps1 Rpia Rnf10 Prdx2 Rps8 Ap1s2 Serbp1 Pecr Marcks Amfr Mier1 Psma5
Pacc1 Ybx1 Srrm2 Fam193b Macroh2a1 Fcgrt Ilk Vegfa Txn1 HIAT1 Btbd10 Ndufa3 Tmem263 Psmb4 Cdh1 Clns1a Zc3h15-ps3 Ewsr1 Hmbs Tfrc Cblb Ip6k1 Fbxo7 Cd74 Abi3bp
Ccna2 Kmt5a B3GNT1 Ubl4a Lsm5 Alad C1h9orf40 Maf Irf2bpl
